Organism: Homo sapiens
Source: Enrichr library LINCS L1000 Chem Pert
Set type: genes differentially expressed after treatment with a drug or compound
Resource: https://clue.io/

Up-regulated or higher (139):
- EPOR (erythropoietin receptor)
- CETN1 (centrin 1)
- CACNA1I (calcium voltage-gated channel subunit alpha1 I)
- LSM14A (LSM14A mRNA processing body assembly factor)
- EP400 (E1A binding protein p400)
- WDR83OS (WD repeat domain 83 opposite strand)
- BRCC3 (BRCA1/BRCA2-containing complex subunit 3)
- ARHGAP33 (Rho GTPase activating protein 33)
- GPD2 (glycerol-3-phosphate dehydrogenase 2)
- TMEM97 (transmembrane protein 97)
- CFAP45 (cilia and flagella associated protein 45)
- CBFA2T2 (CBFA2/RUNX1 partner transcriptional co-repressor 2)
- PRB1 (proline rich protein BstNI subfamily 1)
- AASS (aminoadipate-semialdehyde synthase)
- RBM15B (RNA binding motif protein 15B)
- DYNC1LI1 (dynein cytoplasmic 1 light intermediate chain 1)
- CA12 (carbonic anhydrase 12)
- HSPH1 (heat shock protein family H (Hsp110) member 1)
- DICER1 (dicer 1, ribonuclease III)
- ELAVL1 (ELAV like RNA binding protein 1)
- FBN1 (fibrillin 1)
- WSB1 (WD repeat and SOCS box containing 1)
- NQO2 (N-ribosyldihydronicotinamide:quinone dehydrogenase 2)
- APOE (apolipoprotein E)
- ALOX15 (arachidonate 15-lipoxygenase)
- NOX4 (NADPH oxidase 4)
- HDAC1 (histone deacetylase 1)
- AJAP1 (adherens junctions associated protein 1)
- TRAPPC11 (trafficking protein particle complex subunit 11)
- ABCA5 (ATP binding cassette subfamily A member 5)
- NOSIP (nitric oxide synthase interacting protein)
- C5 (complement C5)
- FNBP1 (formin binding protein 1)
- RAB21 (RAB21, member RAS oncogene family)
- RNF34 (ring finger protein 34)
- CLEC11A (C-type lectin domain containing 11A)
- SKIC2 (SKI2 subunit of superkiller complex)
- ADH5 (alcohol dehydrogenase 5 (class III), chi polypeptide)
- TPI1 (triosephosphate isomerase 1)
- STK10 (serine/threonine kinase 10)
- ADAM11 (ADAM metallopeptidase domain 11)
- GLO1 (glyoxalase I)
- ARIH1 (ariadne RBR E3 ubiquitin protein ligase 1)
- AKR1C2 (aldo-keto reductase family 1 member C2)
- ZNF586 (zinc finger protein 586)
- BFSP2 (beaded filament structural protein 2)
- CDHR1 (cadherin related family member 1)
- SIRT3 (sirtuin 3)
- SOX11 (SRY-box transcription factor 11)
- ANKRA2 (ankyrin repeat family A member 2)
- CBLL1 (Cbl proto-oncogene like 1)
- ATP5MJ (ATP synthase membrane subunit j)
- MELK (maternal embryonic leucine zipper kinase)
- TEX41 (testis expressed 41)
- CLEC16A (C-type lectin domain containing 16A)
- CASQ2 (calsequestrin 2)
- GNB5 (G protein subunit beta 5)
- HBB (hemoglobin subunit beta)
- INVS (inversin)
- CCDC6 (coiled-coil domain containing 6)
- F10 (coagulation factor X)
- CDC14B (cell division cycle 14B)
- SSBP2 (single stranded DNA binding protein 2)
- SLC14A2 (solute carrier family 14 member 2)
- ABL1 (ABL proto-oncogene 1, non-receptor tyrosine kinase)
- PAX8 (paired box 8)
- MAPKAPK5-AS1 (MAPKAPK5 antisense RNA 1)
- RFPL2 (ret finger protein like 2)
- BATF (basic leucine zipper ATF-like transcription factor)
- POLE2 (DNA polymerase epsilon 2, accessory subunit)
- PHGDH (phosphoglycerate dehydrogenase)
- PTK2B (protein tyrosine kinase 2 beta)
- CENPC (centromere protein C)
- PRCP (prolylcarboxypeptidase)
- NAXD (NAD(P)HX dehydratase)
- ACYP2 (acylphosphatase 2)
- EDEM3 (ER degradation enhancing alpha-mannosidase like protein 3)
- DRD1 (dopamine receptor D1)
- DNAJC4 (DnaJ heat shock protein family (Hsp40) member C4)
- CHRDL1 (chordin like 1)
- SLC27A3 (solute carrier family 27 member 3)
- CACNG5 (calcium voltage-gated channel auxiliary subunit gamma 5)
- C1orf56 (chromosome 1 open reading frame 56)
- CCDC59 (coiled-coil domain containing 59)
- HTR5A (5-hydroxytryptamine receptor 5A)
- CFH (complement factor H)
- C6orf62 (chromosome 6 open reading frame 62)
- NUDT21 (nudix hydrolase 21)
- TMEM230 (transmembrane protein 230)
- CPT1A (carnitine palmitoyltransferase 1A)
- ERLIN1 (ER lipid raft associated 1)
- CCR1 (C-C motif chemokine receptor 1)
- CALU (calumenin)
- RIMS2 (regulating synaptic membrane exocytosis 2)
- CNTN1 (contactin 1)
- APMAP (adipocyte plasma membrane associated protein)
- ARHGAP35 (Rho GTPase activating protein 35)
- HNF4G (hepatocyte nuclear factor 4 gamma)
- LILRB3 (leukocyte immunoglobulin like receptor B3)
- ENPP1 (ectonucleotide pyrophosphatase/phosphodiesterase 1)
- DYRK1B (dual specificity tyrosine phosphorylation regulated kinase 1B)
- EPN2 (epsin 2)
- CCDC22 (CCC complex scaffolding subunit CCDC22)
- ARHGAP28 (Rho GTPase activating protein 28)
- DPM2 (dolichyl-phosphate mannosyltransferase subunit 2, regulatory)
- CPED1 (cadherin like and PC-esterase domain containing 1)
- ASRGL1 (asparaginase and isoaspartyl peptidase 1)
- NALF2 (NALCN channel auxiliary factor 2)
- SNX6 (sorting nexin 6)
- GAPDH (glyceraldehyde-3-phosphate dehydrogenase)
- CLTA (clathrin light chain A)
- C11orf71 (chromosome 11 open reading frame 71)
- ADD3 (adducin 3)
- DMWD (DM1 locus, WD repeat containing)
- RGS5 (regulator of G protein signaling 5)
- CA14 (carbonic anhydrase 14)
- CEP170 (centrosomal protein 170)
- BAP1 (BRCA1 associated deubiquitinase 1)
- ARHGEF3 (Rho guanine nucleotide exchange factor 3)
- EDA (ectodysplasin A)
- HSP90B1 (heat shock protein 90 beta family member 1)
- ADCYAP1 (adenylate cyclase activating polypeptide 1)
- P4HTM (prolyl 4-hydroxylase, transmembrane)
- CHD8 (chromodomain helicase DNA binding protein 8)
- PTPRC (protein tyrosine phosphatase receptor type C)
- TRIM13 (tripartite motif containing 13)
- MNAT1 (MNAT1 component of CDK activating kinase)
- ARRB2 (arrestin beta 2)
- ACTG1 (actin gamma 1)
- NOTCH1 (notch receptor 1)
- CLCNKB (chloride voltage-gated channel Kb)
- CCL25 (C-C motif chemokine ligand 25)
- RAD54L2 (RAD54 like 2)
- ADCY9 (adenylate cyclase 9)
- ARID1A (AT-rich interaction domain 1A)
- PKP3 (plakophilin 3)
- RITA1 (RBPJ interacting and tubulin associated 1)
- HLA-DRA (major histocompatibility complex, class II, DR alpha)
- EML3 (EMAP like 3)

Down-regulated or lower (86):
- ACKR4 (atypical chemokine receptor 4)
- ACSL5 (acyl-CoA synthetase long chain family member 5)
- ADAMTS6 (ADAM metallopeptidase with thrombospondin type 1 motif 6)
- ADM (adrenomedullin)
- AIF1 (allograft inflammatory factor 1)
- AK4 (adenylate kinase 4)
- ALDH4A1 (aldehyde dehydrogenase 4 family member A1)
- ALDOA (aldolase, fructose-bisphosphate A)
- ANK1 (ankyrin 1)
- AP1S1 (adaptor related protein complex 1 subunit sigma 1)
- APOBEC3A (apolipoprotein B mRNA editing enzyme catalytic subunit 3A)
- APOBEC3B (apolipoprotein B mRNA editing enzyme catalytic subunit 3B)
- ARIH2 (ariadne RBR E3 ubiquitin protein ligase 2)
- ARSD (arylsulfatase D)
- ATP5PD (ATP synthase peripheral stalk subunit d)
- ATP6V1F (ATPase H+ transporting V1 subunit F)
- ATP8B2 (ATPase phospholipid transporting 8B2)
- ATXN7L1 (ataxin 7 like 1)
- B4GALT7 (beta-1,4-galactosyltransferase 7)
- BLNK (B cell linker)
- BLOC1S1 (biogenesis of lysosomal organelles complex 1 subunit 1)
- BLVRA (biliverdin reductase A)
- BTN3A1 (butyrophilin subfamily 3 member A1)
- CAMSAP2 (calmodulin regulated spectrin associated protein family member 2)
- CASP3 (caspase 3)
- CCDC88A (coiled-coil and HOOK domain protein 88A)
- CCHCR1 (coiled-coil alpha-helical rod protein 1)
- CCNH (cyclin H)
- CD68 (CD68 molecule)
- CENPQ (centromere protein Q)
- CETN3 (centrin 3)
- CHD9 (chromodomain helicase DNA binding protein 9)
- CLEC1B (C-type lectin domain family 1 member B)
- CLIC4 (CLIC family member 4)
- COL9A3 (collagen type IX alpha 3 chain)
- COPB2 (coat protein complex I subunit beta 2)
- CTNNA1 (catenin alpha 1)
- CYP1A2 (cytochrome P450 family 1 subfamily A member 2)
- DDR1 (discoidin domain receptor tyrosine kinase 1)
- DDX3X (DEAD-box helicase 3 X-linked)
- DNASE2 (deoxyribonuclease 2, lysosomal)
- DUSP7 (dual specificity phosphatase 7)
- ELOVL2 (ELOVL fatty acid elongase 2)
- FAM149A (family with sequence similarity 149 member A)
- FN3K (fructosamine 3 kinase)
- FXYD7 (FXYD domain containing ion transport regulator 7)
- FZD7 (frizzled class receptor 7)
- GNB1 (G protein subunit beta 1)
- GRSF1 (G-rich RNA sequence binding factor 1)
- HESX1 (HESX homeobox 1)
- HS6ST1 (heparan sulfate 6-O-sulfotransferase 1)
- IFRD1 (interferon related developmental regulator 1)
- IL1B (interleukin 1 beta)
- ITFG2 (integrin alpha FG-GAP repeat containing 2)
- KCND3 (potassium voltage-gated channel subfamily D member 3)
- KCNK15 (potassium two pore domain channel subfamily K member 15)
- LHX1 (LIM homeobox 1)
- LOC440434
- METTL4 (methyltransferase 4, N6-adenosine)
- MTERF3 (mitochondrial transcription termination factor 3)
- MTFR1 (mitochondrial fission regulator 1)
- MYO1F (myosin IF)
- NOC2L (NOC2 like nucleolar associated transcriptional repressor)
- NRAS (NRAS proto-oncogene, GTPase)
- NUS1P3 (NUS1 pseudogene 3)
- OXCT1 (3-oxoacid CoA-transferase 1)
- PCM1 (pericentriolar material 1)
- PLCB3 (phospholipase C beta 3)
- PMS2P5 (PMS1 homolog 2, mismatch repair system component pseudogene 5)
- PPP1R17 (protein phosphatase 1 regulatory subunit 17)
- PPP6R1 (protein phosphatase 6 regulatory subunit 1)
- PSMG1 (proteasome assembly chaperone 1)
- PTK2 (protein tyrosine kinase 2)
- RASGRP2 (RAS guanyl releasing protein 2)
- RECK (reversion inducing cysteine rich protein with kazal motifs)
- RPA1 (replication protein A1)
- RRN3 (RNA polymerase I transcription factor RRN3)
- SF3B3 (splicing factor 3b subunit 3)
- SMNDC1 (survival motor neuron domain containing 1)
- SPAG7 (sperm associated antigen 7)
- TBC1D31 (TBC1 domain family member 31)
- TDRD3 (tudor domain containing 3)
- TNFAIP1 (TNF alpha induced protein 1)
- TRIB1 (tribbles pseudokinase 1)
- UBR5 (ubiquitin protein ligase E3 component n-recognin 5)
- ZNF468 (zinc finger protein 468)

Set: CPC014 VCAP 6H-BRD-A20697603-10.0
